# GSE120290 Aged24Months Mm Chip Muscle

Organism: Homo sapiens
Source: Enrichr library Diabetes Perturbations GEO 2022
Set type: genes differentially expressed in disease samples or models against controls
Resource: https://appyters.maayanlab.cloud/#/Gene_Expression_T2D_Signatures

Down-regulated or lower (133):
MEST, RPA1, CCL8, TNS1, C7, CFAP43, SYNPO2L, NPR3, CAMK2B, SLN, AZGP1, HTRA1, CLEC3A, OSTN, ESR1, SLC4A10, CRIM1, NFKBIA, ALDH1A1, LEPR, KY, CFHR1, IFNA13, AADAC, ANXA10,
ACSL6, IP6K3, NIPA1, PLD5, GSTA3, MAP1B, IGFBP3, PRG4, MACROD2, SH3RF2, C4B, FAT3, UGT3A2, SPP1, CAMTA1, FGA, PLEKHH3, IGFBP5, COL10A1, AK4, REEP6, PEG10, LUZP2, AKAP6, LRRFIP1,
HOXD10, CTXN3, NPHS1, MYO18B, GAMT, PAK1, CASR, PRC1, CHAD, NR0B2, NNAT, DQX1, CTTN, CIMAP1D, CHRNB1, TMEM45B, UBE2V1, PER2, COMP, SFN, RSAD2, ALAS2, IBSP, CFAP36, SERPINE1,
STXBP4, ARRDC2, CD28, BEX1, KCNAB1, SPEF2, CIART, WIF1, PPP2R5C, CD80, STK26, GDF11, CCDC85A, MITF, HAMP, MROH5, PLAC8, TMEM141, DMRTA1, PPP1R1A, NT5C1A, HOXD8, LGALS3, TSPAN9, PRKAG3,
ENOX2, REEP1, POFUT4, ANGPTL3, MSS51, DBP, JCHAIN, MYL3, MKI67, MYBPH, SORCS1, ASB15, PKP2, LEP, HMCN1, GTF3C2, HP, TMEM132B, CYTL1, TIMP4, CIRBP, GYPA, SCIN, LCE3B, KCNB1,
CPN1, SPINT2, PDE4D, PER1, RBM3, KRT6B, SNCG, PLEKHB1

Study: GSE120290
